# CPC016 A549 24H-irinotecan hydrochloride trihydrate-10.0

Organism: Homo sapiens
Source: Enrichr library LINCS L1000 Chem Pert
Set type: genes differentially expressed after treatment with a drug or compound
Resource: https://clue.io/

Up-regulated or higher (89):
AARS1, ACKR4, ADAP1, ADAP2, AHNAK, AKAP13, ALDH8A1, ALMS1, AP1M2, APOE, ARHGEF7, ARL4A, ARPC2, ASB4, B4GALT1, CA3, CALU, CASP6, CAV2, CCDC177, CD80, CEP83, CFLAR, CHMP7, CLASP2,
CLCN7, CRYZ, CYFIP1, DAG1, DCAF7, DDB2, DDIT4, DGCR6L, DNAJC24, DOCK6, DTL, DTX2, DYRK1B, ECE2, ELAVL2, ENC1, EPRS1, ERAP1, EXT1, FAM163A, FAM174B, FBLN1, FBXO24, FBXO9, FGFR2,
FOXC2, GAA, GDF10, GNL3L, GPATCH8, HEBP1, HLF, HLTF, HMBS, HRC, HRH1, HTR3A, HTR5A, IFNW1, IL21R, INF2, ITCH, JPT2, LILRB3, LINC01565, MBNL2, MLEC, NOSIP, NOX4, NR1H2,
NTRK2, NUP214, OSGIN1, PPP1R7, PSMB10, RSU1, STOML2, STXBP1, TATDN2, TP53, UBQLN2, ZNF821, ZNF83, ZNF862

Down-regulated or lower (66):
AASDHPPT, ABCF3, AGL, AHCYL2, ALDH3B1, ALPK3, ANO10, APMAP, AQP1, ARHGAP33, ARMC9, ATP6V1D, AXIN1, BTBD3, C2CD2, CCDC81, CCNC, CD7, CDC14A, CDC42, CHD8, CUL9, DAXX, DDX27, DNAJC6,
DPY19L2P2, EML3, EPHA3, FAM234B, FERMT2, FUBP1, GAS8-AS1, GPD2, GPRASP3, IFNA2, IL27RA, KAT7, KHDRBS3, LPCAT4, LYST, MFNG, NALF2, NPEPL1, NRP1, NRSN2, OGFRL1, OGG1, OXCT1, P4HA2, PKLR,
PLXNA1, PMAIP1, PPID, PROS1, PTPN13, REEP4, RETREG2, RPA1, SEC61A2, SNTB2, SNX11, TSPAN4, XK, ZDHHC6, ZSCAN18, ZSCAN2
